Gene list: CPC008 A549 6H-BRD-A12633378-10.0
Species: Homo sapiens
Database: Enrichr library LINCS L1000 Chem Pert
Set type: genes differentially expressed after treatment with a drug or compound
Resource: https://clue.io/

Up-regulated or higher (63):
- ABCA4 (ATP binding cassette subfamily A member 4)
- ACSL5 (acyl-CoA synthetase long chain family member 5)
- ATF5 (activating transcription factor 5)
- ATXN2L (ataxin 2 like)
- BIRC2 (baculoviral IAP repeat containing 2)
- CCDC92 (coiled-coil domain containing 92)
- CCND2 (cyclin D2)
- CHD8 (chromodomain helicase DNA binding protein 8)
- COQ8A (coenzyme Q8A)
- CPD (carboxypeptidase D)
- CRY2 (cryptochrome circadian regulator 2)
- DCAF11 (DDB1 and CUL4 associated factor 11)
- DECR2 (2,4-dienoyl-CoA reductase 2)
- DTNA (dystrobrevin alpha)
- ERAL1 (Era like 12S mitochondrial rRNA chaperone 1)
- ETS1 (ETS proto-oncogene 1, transcription factor)
- FSD1 (fibronectin type III and SPRY domain containing 1)
- GGCX (gamma-glutamyl carboxylase)
- GMFB (glia maturation factor beta)
- GRN (granulin precursor)
- GTF2H3 (general transcription factor IIH subunit 3)
- HMGA2 (high mobility group AT-hook 2)
- IFT122 (intraflagellar transport 122)
- INTS9 (integrator complex subunit 9)
- JAG2 (jagged canonical Notch ligand 2)
- KCNA2 (potassium voltage-gated channel subfamily A member 2)
- KRT19P2 (keratin 19 pseudogene 2)
- LIN7A (lin-7 cell polarity scaffold A)
- MAN2B1 (mannosidase alpha class 2B member 1)
- MAP1LC3C (microtubule associated protein 1 light chain 3 gamma)
- MAP2K2 (mitogen-activated protein kinase kinase 2)
- MEIS3P1 (Meis homeobox 3 pseudogene 1)
- MT1G (metallothionein 1G)
- MTMR7 (myotubularin related protein 7)
- NBR1 (NBR1 autophagy cargo receptor)
- NCK1 (NCK adaptor protein 1)
- NCR1 (natural cytotoxicity triggering receptor 1)
- NCR3 (natural cytotoxicity triggering receptor 3)
- NEU2 (neuraminidase 2)
- NKAPD1 (NKAP domain containing 1)
- NOTCH1 (notch receptor 1)
- NPHP4 (nephrocystin 4)
- PIGF (phosphatidylinositol glycan anchor biosynthesis class F)
- PLCE1 (phospholipase C epsilon 1)
- PLSCR2 (phospholipid scramblase 2)
- PLXDC1 (plexin domain containing 1)
- PLXNA1 (plexin A1)
- PPP1R14B (protein phosphatase 1 regulatory inhibitor subunit 14B)
- PTPRC (protein tyrosine phosphatase receptor type C)
- RELB (RELB proto-oncogene, NF-kB subunit)
- RFPL2 (ret finger protein like 2)
- RTN3 (reticulon 3)
- SLC22A1 (solute carrier family 22 member 1)
- SLC29A1 (solute carrier family 29 member 1 (Augustine blood group))
- SLC30A10 (solute carrier family 30 member 10)
- SLC38A7 (solute carrier family 38 member 7)
- SLC3A2 (solute carrier family 3 member 2)
- SPPL2B (signal peptide peptidase like 2B)
- SQLE (squalene epoxidase)
- SRC (SRC proto-oncogene, non-receptor tyrosine kinase)
- SULT1E1 (sulfotransferase family 1E member 1)
- TM9SF1 (transmembrane 9 superfamily member 1)
- WWC2 (WW and C2 domain containing 2)

Down-regulated or lower (38):
ASB4, FN1, DNAI2, SZRD1, ASXL2, IGFBP3, FEV, ATXN7L1, CRTAP, ANKRA2, CALM1, ARL4C, OXSM, PAPPA2, NRF1, CDC40, AMZ2, PTPRF, ZNF287, GABRR2, CD8A, BCR, SMAD3, CDC42, DRD1,
EMP1, CA14, CD47, GTF2E2, ECHDC1, HADHB, CAPZA2, FAM149B1, CDC14B, BABAM2, ADCY2, CACNB1, ARHGAP28
